Gene list: CPC008 A549 6H-BRD-K08640787-10.0
Species: Homo sapiens
Database: Enrichr library LINCS L1000 Chem Pert
Set type: genes differentially expressed after treatment with a drug or compound
Resource: https://clue.io/

Up-regulated or higher (61):
- DMPK (DM1 protein kinase)
- PPP1R26 (protein phosphatase 1 regulatory subunit 26)
- SPICE1 (spindle and centriole associated protein 1)
- NR0B2 (nuclear receptor subfamily 0 group B member 2)
- NRTN (neurturin)
- SYNRG (synergin gamma)
- BMP7 (bone morphogenetic protein 7)
- NTRK2 (neurotrophic receptor tyrosine kinase 2)
- TM4SF1 (transmembrane 4 L six family member 1)
- PROM1 (prominin 1)
- ABCE1 (ATP binding cassette subfamily E member 1)
- GNAS (GNAS complex locus)
- CD47 (CD47 molecule)
- KPNA6 (karyopherin subunit alpha 6)
- ASPH (aspartate beta-hydroxylase)
- BMAL1 (basic helix-loop-helix ARNT like 1)
- CAST (calpastatin)
- KIR3DL1 (killer cell immunoglobulin like receptor, three Ig domains and long cytoplasmic tail 1)
- OGT (O-linked N-acetylglucosamine (GlcNAc) transferase)
- AVEN (apoptosis and caspase activation inhibitor)
- MYC (MYC proto-oncogene, bHLH transcription factor)
- ITCH (itchy E3 ubiquitin protein ligase)
- IER3 (immediate early response 3)
- TJAP1 (tight junction associated protein 1)
- ATP2B2 (ATPase plasma membrane Ca2+ transporting 2)
- CCHCR1 (coiled-coil alpha-helical rod protein 1)
- TADA3 (transcriptional adaptor 3)
- APRT (adenine phosphoribosyltransferase)
- EPHX2 (epoxide hydrolase 2)
- PTMA (prothymosin alpha)
- CTSE (cathepsin E)
- ULK2 (unc-51 like autophagy activating kinase 2)
- ARG2 (arginase 2)
- ATP8B2 (ATPase phospholipid transporting 8B2)
- HMOX1 (heme oxygenase 1)
- FOXG1 (forkhead box G1)
- KCTD5 (potassium channel tetramerization domain containing 5)
- SMAD3 (SMAD family member 3)
- IDUA (alpha-L-iduronidase)
- NOTCH1 (notch receptor 1)
- FERMT2 (FERM domain containing kindlin 2)
- HLTF (helicase like transcription factor)
- KCND3 (potassium voltage-gated channel subfamily D member 3)
- DBI (diazepam binding inhibitor, acyl-CoA binding protein)
- LSM14A (LSM14A mRNA processing body assembly factor)
- ATP6V1E1 (ATPase H+ transporting V1 subunit E1)
- IFRD1 (interferon related developmental regulator 1)
- CETN2 (centrin 2)
- HSPG2 (heparan sulfate proteoglycan 2)
- IL17RC (interleukin 17 receptor C)
- SIGLEC8 (sialic acid binding Ig like lectin 8)
- GMFB (glia maturation factor beta)
- DNAH3 (dynein axonemal heavy chain 3)
- RNH1 (ribonuclease/angiogenin inhibitor 1)
- KRTAP9-9 (keratin associated protein 9-9)
- CUL4B (cullin 4B)
- ITSN1 (intersectin 1)
- OGFRL1 (opioid growth factor receptor like 1)
- LHCGR (luteinizing hormone/choriogonadotropin receptor)
- NABP1 (nucleic acid binding protein 1)
- HEBP1 (heme binding protein 1)

Down-regulated or lower (37):
- AAK1 (AP2 associated kinase 1)
- ABHD5 (abhydrolase domain containing 5, lysophosphatidic acid acyltransferase)
- ALDH3A2 (aldehyde dehydrogenase 3 family member A2)
- APEH (acylaminoacyl-peptide hydrolase)
- ARHGAP33 (Rho GTPase activating protein 33)
- ARTN (artemin)
- ASMT (acetylserotonin O-methyltransferase)
- ATP5MG (ATP synthase membrane subunit g)
- BTF3P11 (basic transcription factor 3 pseudogene 11)
- CACNA1I (calcium voltage-gated channel subunit alpha1 I)
- CDC14B (cell division cycle 14B)
- CDK4 (cyclin dependent kinase 4)
- CFAP68 (cilia and flagella associated protein 68)
- CLDN7 (claudin 7)
- CYP4B1 (cytochrome P450 family 4 subfamily B member 1)
- DUSP10 (dual specificity phosphatase 10)
- DVL2 (dishevelled segment polarity protein 2)
- ENPP1 (ectonucleotide pyrophosphatase/phosphodiesterase 1)
- ESYT1 (extended synaptotagmin 1)
- FAM163A (family with sequence similarity 163 member A)
- FAM50A (family with sequence similarity 50 member A)
- FAT1 (FAT atypical cadherin 1)
- GATA3 (GATA binding protein 3)
- GNAT1 (G protein subunit alpha transducin 1)
- GYS1 (glycogen synthase 1)
- HBB (hemoglobin subunit beta)
- IL1B (interleukin 1 beta)
- LYRM1 (LYR motif containing 1)
- MBNL1 (muscleblind like splicing regulator 1)
- NFE2L2 (NFE2 like bZIP transcription factor 2)
- NPBWR2 (neuropeptides B and W receptor 2)
- PPP2R5D (protein phosphatase 2 regulatory subunit B'delta)
- RFC2 (replication factor C subunit 2)
- RNPS1 (RNA binding protein with serine rich domain 1)
- SOX11 (SRY-box transcription factor 11)
- TRIB1 (tribbles pseudokinase 1)
- ZSCAN2 (zinc finger and SCAN domain containing 2)
